Gene list: Tr1 Tneg Leishmania Donovani-Infected GSE139933 2
Species: Mus musculus
Database: Enrichr library RNAseq Automatic GEO Signatures Mouse
Study: GSE139933
Set type: genes differentially expressed between conditions of a GEO RNA-seq study

Up-regulated or higher (249):
Cnn2 Ptprj Ogt Tmc8 Zeb2 Fbxo11 Spock2 N4bp1 Entpd1 Gm16459 Phlda1 Elk3 Ugdh Endod1 Mrpl33 Stxbp5 Srxn1 Nrp1 Cabin1 Eif4a2 Kcnk5 Maf Col12a1 Gm16216 Fryl
Ccdc50 Prkca Myh9 Mapkapk2 Gng2 Slitrk2 Cdk6 Ifng Twsg1 Perp Lilrb4b Gm29668 Itgal Ccl5 Nek7 Rbpj Gse1 Coro2a Arhgap30 Sdcbp2 Agpat4 Osbpl3 Ttc39c Nsmaf Ahnak
Runx2 Ccr2 Ermp1 Il10 Tent5c Atxn7l1 Ptprs Cd4 Unc13b Bcl2l1 S100a11 Zbtb32 Tiam1 Plagl1 Rgs3 Gm5513 Fam20a Hnrnpll Lgals1 Mif4gd Septin9 Pdcd1 Sla Tigit Sdf4
Penk Tln1 Lamc1 Picalm Serpina3f Ifih1 Gpr68 Ntng2 Nfat5 Rgs16 Farp1 S100a6 Bcl2a1d Rab11fip1 Adora2a Ccl4 Cd2 Tnip1 Gm8318 Adam8 Odc1 Ikzf2 Hivep2 Nt5e Sack1g
Xbp1 Anxa2 Il21 Spn Nfil3 Sp3 Phactr2 Sh3glb2 Tank Rab11fip4 Inppl1 Atp10a AI467606 Gpm6b Ttc39b Ybx3 Plekha2 Cers4 Abca7 Cdc42se1 Oxsr1 Nfia Vim Plekhb2 Cxcr6
Gcg Krt13 AU040320 Lag3 Dus2 Stat4 Bhlhe40 Itgav Tnfrsf4 Tnfrsf18 Plek Itgb1 Runx1 Rab43 Lmnb1 Baz1a Top2a Pou2f2 Nfatc3 Tyk2 Capn2 Emp1 Tet2 Spata13 Cyth4
Atxn1 Plscr1 Eaf1 Atxn7 Ctla4 Smim3 Zmym5 Icos Smox Cep250 Pbx1 Cdkn1a Slfn10 Arpc5 Rabgap1l Ece1 Akt1 Got1 Cxcr3 Mdfic Zfp827 Gm8730 Midn Prdm1 Dop1b
Tpm4 Havcr2 Cntrl Zmym3 Rpl10l Sema7a Gnptab Dusp4 Ctsb Vps54 Tbc1d4 Alcam Gm21992 H2bc1 Ccr5 Zbtb38 Cd84 Ugp2 Gdi1 Pkp3 Tnfsf11 Ncs1 Coro7 Zfp862-ps Cd3g
Nkg7 Klf6 Snx9 Cxcr4 Trps1 Il2rb GM20388 Ralgapb Tmem38b Eea1 Pstpip1 Casp1 Cotl1 Rgs1 Btg2 Cd3e Ubash3b Dnase1l3 Gm19013 Ubb Ptger2 Inpp4b Camk2d Rnf216 Map3k5
Itgb2 Lancl3 Dnajc13 Gm15515 Zyx Stx11 Adam19 Ell2 Prrc2b Sytl3 Ccr3 Lilrb4a Cyfip1 Hip1r Gm5845 Gm42569 Etv6 Tjp2 Casp4 Mical1 Msi2 Atp2b4 Rab11a Gzmb

Down-regulated or lower (250):
1110032F04Rik, Abcf2, Abi3, Ablim1, Actn1, Acvrl1, Adam1a, Adcy6, Ahcyl2, Akr1c18, Aldh2, Amigo2, Arhgap29, Arhgef3, Atp11b, Atp1b1, B4galnt1, Bcl2l11, Brix1, C1qbp, Calr, Ccr7, Cd274, Cd40lg, Cd69,
Cdkl5, Clic4, Clptm1, Cnksr3, Cnn3, Cyfip2, Dapk1, Dgat2, Dgkd, Dntt, Dse, Dzip1, Ecm1, Eef1a1, Eef1b2, Eef2, Eif2s2, Eif3g, Eif5a, Epb41, Exosc6, Fam234b, Fpgs, Frmd6, G3bp1,
Gbp2, Gbp4, Gbp6, Gbp9, Gfi1, Gimap9, Glul, Gm10275, Gm10288, Gm15427, Gm15500, GM43738, Gm5148, Gm7536, Gm9794, Gm9843, Grap, Gstm1, Gtf2ird1, Hdgf, Hmga1b, Hmgn1, Hnrnpa0, Hnrnpc, Hsp90aa1,
Hsp90ab1, Hspa8, Ifi47, Ifit3, Igtp, Il1rl2, Impdh2, Irf2bp2, Irgm1, Itm2a, Khdrbs1, Klhl22, Lbr, Lef1, Lfng, Lipg, Lipt1, Lrig1, Ly6e, Map4k4, Mink1, Mrpl30, Mrps30, Ms4a6d, Mthfd2,
Myo10, Naca, Ncoa7, Ndrg1, Neurl3, Nfkbid, Nhlrc1, Nhp2, Myc, Nop53, Npm3, Nsg2, Oat, P2ry10b, P4hb, Pard6g, Pcbp1, Pdlim1, Pdlim4, Phb1, Ppm1l, Ppp2r5d, Prag1, Mbp, Psme1,
Psme2, Rasa3, Rbfa, Rbm17, Rgmb, Rgs10, Riox1, Rnf144a, RP23-316L10.2, Rpl10a, Rpl13a, Rpl14, Rpl14-ps1, Rpl17, Rpl18, Rpl18a, Rpl19, Rpl21, Rpl23, Rpl23a, Rpl26, Rpl27, Rpl28, Rpl29, Rpl3,
Rpl30, Rpl31, Rpl32, Rpl34, Rpl35a, Rpl35rt, Rpl36a-ps2, Rpl36a, Rpl37a, Rpl37rt, Rpl38, Rpl39-ps1, Rpl4, Rpl6, Rpl7, Rpl7a, Rpl8, Rpl9, Rplp0, Rplp1, Rplp2, Rps11, Rps13, Rps14, Rps15,
Rps15a, Rps16, Rps16-ps2, Rps17, Rps18, Rps19, Rps2, Rps20, Rps21, Rps24, Rps25, Rps26, Rps27, Rps27a, Rps28, Rps29, Rps3, Rps3a1, Rps4x, Rps5, Rps6, Rps6ka5, Rps7, Rps8, Rps9,
Rpsa, Rpsa-ps10, Rybp, Satb1, Scrib, Sell, Selp, Septin6, Serbp1, Sesn3, Sf3b4, Sh3pxd2a, Ski, Slc16a10, Slc23a2, Slc25a3, Snap47, Snrnp35, Snx5, Acat2, Srm, Stambpl1, Stk4, Tagap, Tcf7,
Tgfb1i1, Tgtp1, Tmem131l, Tmem35a, Tnfrsf26, Tpt1, Tpt1-ps3, Tspan6, Ttc28, Tuba4a, Tyw2, Uba52rt, Uba52, Ugcg, Umps, Wdr26, Xkrx, Ywhaq, Zcchc12, Zfp281, Zfp36l2, Zfp661, Znrf1, Znrf2, Zscan22
